Set: CRCGN017_MCF10A.WT.HP_24H:C07
Species: Homo sapiens
Database: Harmonizome dataset Carcinogenome Chemical Perturbation Carcinogenicity Signatures
Description: sr1664 10.0 um perturbation at 24 h in MCF10A.WT.HP (Carcinogenome)
Set type: small molecule perturbation
Association: gene-small molecule perturbation associations by differential expression of gene following small molecule perturbation
Measurement: gene expression by L1000 assay

Increased expression (29):
MTHFD2, AGR2, TBX2, DCUN1D4, SQOR, ACAA1, TIMM17B, GSAP, HMOX1, ASNS, AARS1, NFATC3, INTS14, WIF1, PSAT1, CHAC1, PYCR1, XPOT, ALAS1, VSIG2, ZCCHC8, SHMT2, CHAF1B, BTAF1, TRIB3,
SLF2, MFAP1, EVL, IBTK

Decreased expression (35):
DHRS7, CCDC86, ITGAE, TXNDC9, ADH5, BID, TKT, CLTB, G3BP1, SAP30L, LYPLA1, REPS2, BAD, ATG3, SHPK, PRRG2, ASRGL1, UBFD1, MALT1, P2RX5, FAIM, STMN1, MPDU1, HIF1A, MRPL30,
ITGB8, APBB1IP, SNX7, PLA2G3, TRMT112, GREB1L, HOXC8, MRPL15, SPSB1, TAX1BP3
